Set: BRD-A10523515_HY-11000_HEPG2_6.0_h_10.0_um
Species: Homo sapiens
Database: Harmonizome dataset LINCS L1000 CMAP Signatures of Differentially Expressed Genes for Small Molecules
Set type: small molecule perturbation
Association: gene-small molecule associations by differential expression of gene following small molecule perturbation
Measurement: gene expression by L1000 assay

Increased expression (9):
- AKR1C2 (aldo-keto reductase family 1 member C2)
- C1S (complement C1s)
- CTSV (cathepsin V)
- EYA2 (EYA transcriptional coactivator and phosphatase 2)
- GCLC (glutamate-cysteine ligase catalytic subunit)
- LTF (lactotransferrin)
- LY75 (lymphocyte antigen 75)
- SFRP1 (secreted frizzled related protein 1)
- TACSTD2 (tumor associated calcium signal transducer 2)

Decreased expression (11):
DKK3, DUOX2, FOSL1, FXYD6, IER3, IL32, NXN, PON3, SLC27A3, TACC2, TM4SF1
